Organism: Homo sapiens
Source: Harmonizome dataset NIBR DRUG-seq U2OS MoA Box Gene Expression Profiles
Set type: drug perturbation
Association: gene-drug perturbation associations by differential expression of gene following drug perturbation
Measurement: gene expression by RNA-seq

Increased expression (6):
- RPS18 (ribosomal protein S18)
- NCAPD2 (non-SMC condensin I complex subunit D2)
- SPATC1L (spermatogenesis and centriole associated 1 like)
- CCND2 (cyclin D2)
- RPL18A (ribosomal protein L18a)
- MT1X (metallothionein 1X)

Decreased expression (1):
HSPA8

Gene list: AA-42-XZ05_0.1uM
Dose=0.1uM, 7-cyclopentyl-2-{5-[4-(2-hydroxy-ethyl)-piperazin-1-yl]-pyridin-2-ylamino}-7H-pyrrolo[2,3-d]pyrimidine-6-carboxylic acid dimethylamide, CDK4 Inhibitors targeting CDK4 (Novartis, 44818584)
Link: https://pubchem.ncbi.nlm.nih.gov/compound/44818584
